Gene set: Cephalothin
Species: Homo sapiens
Database: Enrichr library LINCS L1000 Chem Pert Consensus Sigs
Set type: genes differentially expressed after treatment with a drug or compound
Resource: https://maayanlab.cloud/sigcom-lincs/#/Download

Up-regulated or higher (246):
PCK1, NPY, PIN1, GGT1, UCP2, TM4SF1, KRAS, BCAP31, IFI6, SULT1C2, ATP8B1, MZT2A, ANKRD49, LGALS1, SLC44A4, ZNF721, NOX4, ACSF2, LUM, IL32, ASAH1, CDKN2A, PLN, SLC46A3, COL3A1,
COL1A1, GNPTAB, HAUS2, NUAK1, TRIB2, XAF1, ATF5, ZNF160, PDLIM3, ADARB1, HMGCS1, APOD, SMS, BHLHE41, GPRC5A, PPP4R1, LIMS1, MX1, DPYSL3, LRRC17, FKBP1B, RCAN2, GOLGA8A, CRIP1, TRAF5,
SNRPD3, ITGAV, EBNA1BP2, TSN, SPOCK1, LUC7L3, PHKA1, PDLIM1, SMURF2, KCNS3, COL10A1, SC5D, CDC20, PCMT1, LRRC15, MCUR1, TMEM165, ANOS1, FBXW12, CHN2, GSTT1, COMP, RSAD2, OAS3, CILP,
LYPD1, TAX1BP3, RBPMS, NOTCH2NLA, NDUFA9, LAGE3, ISLR, P2RX5, CPE, PCOLCE, ACP6, NPIPB3, CCN3, PRR11, SCML1, GPRC5B, RHOBTB3, CNOT7, CLCA1, PDGFRL, PLEKHA5, PCNA, NUP210, MMP7, PPIC,
CISD1, GALNT6, AEBP1, FABP5, CST6, DACT1, TRAPPC4, CCN1, CGA, CERK, POSTN, PRPS2, ACTA2, SPATA20, KRT8, NDUFS6, SPON2, SAMD4A, RPA3, CD9, CDKN3, PIP, SSPN, MXRA5, MN1,
CSRP2, CBX3, HNRNPH2, S100A2, LDLRAD4, RGS4, TAGLN, IL13RA2, PLS3, CCN2, COX16, HOXC6, ACTG2, IFIT1, DNAJC12, TFF3, TYRP1, MXRA7, TCF7, TXNDC9, ETNK1, COL4A3, LACTB2, FBLN1, PIN4,
LGALS3, PTPRK, DCN, LBR, SERPINF1, DLC1, RGS16, MICALL2, CYTL1, RELN, SYBU, LYZ, ECM1, NAT1, PARP12, COL16A1, LBH, HOXC10, TUBB2A, F12, AREL1, DNAJB14, MGP, STK39, BGN,
TMEM45A, ABHD2, CEP55, TWIST1, CEACAM5, CCL2, TPM1, ZBTB20, ISG15, CTSK, DCXR, GRAMD4, ECM2, SYNJ2BP, S100A13, DIO2, SFN, GUCY1A1, SPARC, FAT1, SLC25A4, RAMP1, CTSW, HBB, IPO13,
MARCKSL1, IFI27, PMEPA1, OAS1, CHST12, RPS6KA1, IL20RA, LPAR1, FSTL1, NNMT, COL11A1, ADGRF5, THBS2, GREM1, MMP2, KIAA0930, LYPLA1, SCO2, TCIM, KRT17, BATF3, LGALS3BP, MX2, ARHGAP29, MTUS1,
MFHAS1, FAM162A, DHRS2, ASPN, TPD52, HMGB3, RIN2, CPVL, IL1R1, NMU, IFI44L, NSL1, FAP, MID1, SLIRP, GTPBP8, CXCL14, COL6A3, CTSZ, TMC5, INHBA

Down-regulated or lower (249):
ABITRAM, AHCYL1, AKR1B10, ALDH1A1, ANKS1A, ANXA6, APLP1, AREG, ARHGEF2, ASNS, ASPH, ATP1A1, AZU1, B3GNT2, BAG3, BCL6, BET1, BPI, BTG1, BUB1B, CA2, CAPN6, CAPN7, CAV1, CBS,
CD200, CDC34, CDK14, CDK9, CDKN1A, CDV3, CEACAM8, CEBPB, CES1, CHAC1, CHERP, CITED2, CLASRP, CLC, CLCN3, CLIC4, COPS2, CRISP3, CSDE1, CYB561, CYP4B1, DBT, DCTD, DDIT3, DDIT4,
DDOST, DEFA4, DHX38, DLK1, DNAJB9, DNASE2, DUSP1, EEF2, EIF1B, EIF4B, EIF4EBP1, EIF4H, EIF5, ELANE, ELAVL1, ELF1, ELL2, EMP1, ENPP2, ERBB3, ERCC5, EREG, ERLIN1, FAM107A, FEZ1,
FHL2, FKBP11, FNDC3B, FOLR1, FTH1, FUS, FUT1, GAB2, GANAB, GNAI3, GNS, GPR37, GRB14, GSTA1, GTF2H4, HDGFL3, HERPUD1, HEY2, HIPK1, HLA-B, HMGA2, HSP90AB1, HSPA13, HSPA5, HSPA6,
HSPB1, ID1, ID4, IDO1, IGF2R, IGFBP2, IGFBP3, IL6ST, INHBE, INPP1, IQGAP1, IRS2, ITGA6, IVNS1ABP, KANK1, KCNK5, KIAA0513, KLF4, KLHDC10, KRCC1, KRT13, KRT81, KYAT3, LRRC8D, MAN1A2,
MAN2A1, MAPK14, MEST, MGLL, MMP10, MPO, MS4A3, MTO1, MXD1, MXI1, MYB, MYC, MYDGF, NAV3, NDRG2, NES, NFE2L2, NFYA, NID1, NLRP2, NMD3, NMT1, NOLC1, NRCAM, NRP1,
P3H2, P4HB, PDAP1, PDIA3, PEA15, PEG3, PER1, PGD, PJA2, PLPP3, PPP1R15A, PRDX6, PRG2, PRKACA, PRKAR2B, PRNP, PRTN3, PSAP, PSAT1, PTP4A1, RAB1A, RAD23B, RDX, RGCC, RIPK2,
RIT1, RNASE3, RPF1, RPL11, RSL1D1, RSRC2, RXRA, S100A12, S100A8, SCARB1, SEC14L1, SEL1L3, SERP1, SERPINB10, SERPINB2, SERPINE1, SET, SETDB1, SFRP1, SFTPD, SHC1, SIAH2, SLAMF7, SLC16A1, SLC1A4,
SLC2A3, SLC38A2, SLC3A2, SLC7A1, SLC7A11, SLPI, SMC4, SORBS2, SPRR3, STAR, TCERG1, TFAP2A, TFG, TFPI, TFPI2, TGDS, TMED5, TMED9, TMEM230, TNFRSF17, TNNT1, TNPO3, TPD52L1, TRIB3, TRIP6,
TSC22D1, TTN, TXNIP, TXNL4B, U2AF1, UBXN7, UGP2, UPF1, UPK1B, UPK3B, VEGFA, VSNL1, WASF2, XBP1, YBX3, YIPF5, YKT6, ZBTB35, ZBTB5, ZFAND3, ZFP36, ZFP36L1, ZFP36L2, ZNF394
